# Beta-Actin Mefs Viral Mimics GSE130596 1

Organism: Mus musculus
Source: Enrichr library RNAseq Automatic GEO Signatures Mouse
Set type: genes differentially expressed between conditions of a GEO RNA-seq study

Up-regulated or higher (250):
2610005L07Rik, 6820431F20Rik, Abcb1b, AC149090.1, Adar, Adnp2, Alkbh1, Ankhd1, Ankrd17, Apol7a, Apol9a, Apol9b, Arhgef2, Arhgef4, Arid5a, Asap3, Atf3, Atf4, Bclaf1, Bltp3a, Brd2, Btg2, C3, Ccdc57, Ccl2,
Ccl5, Ccl7, Ccnl1, Cd209c, Cdc6, Cdk12, Cdkn1a, Cdt1, Cep250, Chac1, Clcn6, Clcn7, Clk4, Cnot4, Cpsf7, Csf1, Csrnp1, Csrnp2, Cxcl1, Cxcl10, Cxcl11, Ddias, Ddit4, Ddit4l, Ddx60,
Dffb, Dtl, Dtx3l, Dusp16, Eda2r, Efnb2, Egr1, Eif4a2, Ell, Endov, Eprs1, Ercc5, Fat1, Flnb, Fn1, Fos, Gadd45a, Gadd45b, Gbp3, Gbp5, Gbp7, Gem, Gm10557, Gm21092, Gm6483,
H1f0, H1f2, H1f5, H2-Q7, H2ac25, H2bc4, H3f3b, Helq, Helz2, Herpud1, Hjurp, Hspg2, Iars1, Ice2, Ier2, Ier5l, Iffo1, Ifih1, Ifit1, Ifit1bl2, Ifit3, Ifit3b, Ifnb1, Ighmbp2, Igtp,
Inka2, Irf1, Irf7, Irf9, Irgm1, Irgm2, Isg15, Jun, Junb, Kif18b, Klf10, Klf6, Lif, Lrp1, Map3k14, Mapk8ip3, Mcm10, Mdc1, Mdm2, Micall1, Micall2, Mthfr, Mx2, Neurl3, Nfkb2,
Nfkbia, Nfkbie, Nfrkb, Nfx1, Arc, Nop56, Notch1, Nr1d1, Nsl1, Nup214, Oas1b, Oasl1, Oasl2, Or2y7, Oser1, Osmr, Parp10, Phlda3, Pidd1, Pim3, Plekhm2, Plk2, Pmaip1, Pogz, Pole,
Polr2a, Ppp1r15a, Pprc1, Prkab1, Prrc2c, Rabggtb, Rad52, Rad9a, Raph1, Rasa3, Recql4, Rela, Relb, Resf1, Rhob, Rigi, Rin1, Rnd1, Rnf114, Rnf168, Rnf213, RP23-325D10.3, Rpl12, Rpl3, Rrp1b,
Rsad2, Rsrc2, Rtp4, Safb2, Samd9l, Selenoo, Sesn2, Slc20a1, Slc25a25, Slc2a6, Slc3a2, Slc9a8, Snapc4, Snhg16, Srrm1, Srrm2, Srsf7, Stat1, Stat2, Sugp2, Supv3l1, Susd6, Taf15, Taf1d, Tchp,
Thada, Ticrr, Timeless, Tiparp, Tjap1, Tlr2, Tmem209, Tnfaip2, Tnfaip3, Traf2, Trex1, Trib3, Trim11, Trim25, Trim26, Trim32, Trim47, Trit1, Tubgcp6, Txnip, Ubr2, Ubr4, Uhrf1, Unk, Usp36,
Wdr76, Wnt9a, Xpnpep3, Yeats2, Zbtb17, Zc3h3, Zfas1, Zfp119b, Zfp280c, Zfp319, Zfp346, Zfp398, Zfp507, Zfp51, Zfp622, Zfp623, Zfp655, Zfp746, Zfp945, Zfp948, Zfp97, Zgrf1, Znfx1, Zscan25, Zup1

Down-regulated or lower (250):
2310022B05Rik, Acta2, Actg1, Adam9, Akr1a1, Aldoa, Anp32e, Anxa1, Anxa2, Anxa4, Anxa5, Aplp2, Arhgdia, Arl6ip1, Arpc1b, Atp5f1b, Atp5mc3, Bpnt2, Bsg, Btf3, Cald1, Calm2, Calr, Calu, Cav1,
Cavin1, Cbx3, Cbx5, Ccnf, Cct3, Cd24a, Cd9, Cdc50a, Cdk1, Cdkn2a, Cenpf, Cfl1, Chchd2, Clic1, Clstn1, Cmtm4, Cnn2, Cnn3, Col1a1, Col3a1, Col4a1, Col6a1, Col6a2, Cox7b, Cox8a,
Coxfa4, Cpe, Cstb, Ctnnb1, Ctsb, Ctsl, Cxcl12, Dag1, Ddx3x, Ddx5, Dek, Dynlt1b, Eef1a1, Eef1d, Eef1g, Eif4a1, Eif4g1, Eif5a, Emilin1, Emp1, Eno1, Eno1b, F3, Fam120a, Fstl1,
Fth1, Ftl1, Gapdh, Gas1, Gm10123, Gm10146, Gm10175, Gm13394, Gm15459, Gm9843, Gnas, Gnb2, Gsn, Gsta4, Gstm1, Gstp1, H2az1, H3f3a, Hdgf, Hmgb1, Hmgb2, Hmox1, Hnrnpa2b1, Hsp90aa1, Hsp90ab1,
Hsp90b1, Hspa8, Hspd1, Dap, Itgb1, Jpt1, Kif5b, Kpna2, Kpna2rt, Lasp1, Ldha, Lgals1, Lmnb1, Lox, Lpgat1, Mat2a, Mdh1, Mdh2, Mif, Morf4l2, Msn, mt-Co1, mt-Cytb, mt-Nd1, mt-Nd2,
mt-Nd4, mt-Nd5, Psap, Mtch1, Mxd4, Myl12a, Myl6, Myl9, Naca, Nap1l1, Nme1, Nme2, Oaz1, P4hb, Pabpc1, Pcolce, Pebp1, Peg10, Pfn1, Pgam1, Phb1, Pkm, Ppia, Ppp1ca, Ppp1r14b, Prdx1,
Prdx2, Prss23, Psma5, Psmb4, Ptgfrn, Ptma, Rack1, Rad21, Ran, Rbm3, Rnf145, Rpl10-ps3, Rpl11, Rpl13, Rpl14, Rpl18, Rpl18a, Rpl19, Rpl21, Rpl23, Rpl23a, Rpl24, Rpl27-ps3, Rpl31, Rpl36,
Rpl37a, Rpl38, Rpl4, Rpl41, Rpl6, Rpl7, Rpl7a, Rpl8, Rpl9, Rplp0, Rplp1, Rplp2, Rps10, Rps14, Rps15, Rps19, Rps2-ps10, Rps21, Rps26, Rps28, Rps3a1, Rps4x, Rps5, Rps6, Rps8,
Rpsa, Rtn3, S100a11, S100a4, S100a6, Scd2, Septin7, Serbp1, Serinc1, Serpinb6a, Serpinh1, Spp1, Skp1, Slc25a24, Slc25a4, Smarca5, Smc2, Sparc, Ssb, Ssr3, Stmn1, Sumo2, Suz12, Tagln, Tcp1,
Timp2, Tle5, Tm9sf3, Tmbim6, Tmed7, Tmem64, Tmsb4x, Top2a, Tpi1, Tpm1, Tpm2, Tpm4, Tspo, Tuba1a, Tuba1b, Tuba1c, Tubb5, Txn1, Uqcrh, Vat1, Vcp, Vim, Ybx1, Zcchc24

Study: GSE130596
